Gene set: CPC007 HA1E 24H-BRD-K85051645-10.0
Species: Homo sapiens
Database: Enrichr library LINCS L1000 Chem Pert
Set type: genes differentially expressed after treatment with a drug or compound
Resource: https://clue.io/

Up-regulated or higher (31):
VAV3, PTGDR, DNAJC6, ATP6V0A2, AFF1, RNMT, CASKIN2, GNA11, TM4SF1, CEP97, KHDRBS3, KAT7, CDC14A, PPIA, ELAVL1, CDHR1, ATP6V0D1, FTSJ1, CHRD, ENDOU, SMC4, FOXN2, RENBP, HNRNPA3, CAPG,
NPHS1, HDC, HFE, PRY, IL6ST, XPNPEP3

Down-regulated or lower (35):
- HDGFL3 (HDGF like 3)
- BRD4 (bromodomain containing 4)
- UBE3C (ubiquitin protein ligase E3C)
- DTNA (dystrobrevin alpha)
- NEUROG3 (neurogenin 3)
- AHNAK (AHNAK nucleoprotein)
- GATA3 (GATA binding protein 3)
- ZNF821 (zinc finger protein 821)
- BBX (BBX high mobility group box domain containing)
- WASHC3 (WASH complex subunit 3)
- BCL7A (BAF chromatin remodeling complex subunit BCL7A)
- ADCK2 (aarF domain containing kinase 2)
- HAVCR1 (hepatitis A virus cellular receptor 1)
- FOXJ3 (forkhead box J3)
- CCR1 (C-C motif chemokine receptor 1)
- GBE1 (1,4-alpha-glucan branching enzyme 1)
- COLGALT2 (collagen beta(1-O)galactosyltransferase 2)
- TWNK (twinkle mtDNA helicase)
- ARHGAP28 (Rho GTPase activating protein 28)
- CINP (cyclin dependent kinase 2 interacting protein)
- ZNF83 (zinc finger protein 83)
- NFATC3 (nuclear factor of activated T cells 3)
- ASPH (aspartate beta-hydroxylase)
- PWP1 (PWP1 homolog, endonuclein)
- AGL (amylo-alpha-1,6-glucosidase and 4-alpha-glucanotransferase)
- ZNF91 (zinc finger protein 91)
- PLEKHH3 (pleckstrin homology, MyTH4 and FERM domain containing H3)
- HNRNPH2 (heterogeneous nuclear ribonucleoprotein H2)
- ZNF862 (zinc finger protein 862)
- PAGR1 (PAXIP1 associated glutamate rich protein 1)
- CENPM (centromere protein M)
- HOXA11 (homeobox A11)
- FLNA (filamin A)
- FGA (fibrinogen alpha chain)
- CLEC16A (C-type lectin domain containing 16A)
